Gene set: Rofecoxib-775 mg/kg in Corn Oil-Rat-Heart-3d
Species: Rattus norvegicus
Database: Enrichr library DrugMatrix
Set type: genes differentially expressed in rat or human cells and tissues after a compound
Resource: https://ntp.niehs.nih.gov/drugmatrix/

Up-regulated or higher (379):
Abhd2 Abra Acaa2 Acadl Acsl4 Acta1 Acta2 Actn2 Adam15 Adamts1 Adgre5 Aif1 Akr1a1 Alas2 Anapc5 Anp32a Anp32e Anxa1 Aopep Ap1s2 Ap2m1 Arhgdib Arl2bp Arl6ip5 Arl8b
Atp1b1 Atp5f1d Atp5mc1 Atp5mc2 Atp5mc3 Atp5mf Atp6v1f Bag2 Bag3 Baiap2 Bckdhb Bckdk Bcr Bhlhe41 Bpgm Btbd1 Btf3 Bzw1 C17h6orf62-ps1 C18h18orf32 C1qa C1qb C1qc C2 Capg
Cav1 Cavin1 Cavin3 Cblb Ccl2 Ccl5 Ccl6 Ccn2 Ccnd2 Cd14 Cd36 Cd48 Cd53 Cd63 Cd74 Cdkn1a Cebpd Cfl1 Chrna1 Cisd1 Ckm Clic2 Clic5 Cnot8 Coa5
Col4a1 Cops6 Cops9 Coq10a Coq7 Cotl1 Cox17 Cox18 Cox5a Cox6a2 Cryab Csde1 Csrp1 Csrp3 Cstb Ctsd Ctss Cxcl9 Cyb561 Cycs Dcn Decr1 Degs1 Dexi Dhrs1
Diaph1 Dot1l Dstn Dynll2 Echs1 Eef1b2 Ehd2 Ehd4 Eif2s1 Eif2s2 Eif4a1 Eif4ebp1 Eif5 Emc10 Emc3 Eml2 Entrep1 Eps8 Esd Etf1 Etfb Ezr Fabp4 Fbl Fez2
Fgl2 Fhl1 Fkbp5 Folr1 Gadd45a Gars1 Gbe1 Gda Gfpt2 Glul Gnb1 Got2 Gpihbp1 Gstp1 Gyg1 Hacd1 Hipk2 Hmox1 Hprt1 Hsf1 Hspa4 Hspa8 Hspb6 Hspb7 Hspb8
Hspe1 Idh3g Ifngr1 Ifrd1 Igfbp6 Immt Inha Inpp5a Itgb1 Itgb1bp2 Itm2c Ivns1abp Kank1 Kansl2 Kgd4 Kiaa1191 Klf6 Klf9 Klhl41 Pnp Lamp2 Lamtor2 Ldha Ldhal1 Ldhb
Lgals3 Lgals3bp Lmcd1 Lmod2 LOC100910973 LOC685548 LOC690109 Loxl2 Lrg1 Lrrfip1 Lrrfip2 Lsm5 Lsp1 Lypla2 Lyve1 Lyz2 Macrod1 Mapk8ip1 Mcl1 Mdh1 Mfap5 Mgp Micos10 Mlip Mpc1
Mrfap1 Mrpl16 Mrpl17 Mrpl43 Mrps16 Mrps18b Mtch2 Mtmr6 Mustn1 Myl3 Mylk3 Mypn Nap1l4 Napa Ndufa5 Ndufb10 Ndufb5 Ndufb7 Ndufb8 Nnt Npm1 Nr0b2 Nsun2 Oas1k Obscn
Olig1 Ostf1 Oxa1l P2rx5 Palm2akap2 Park7 Parm1 Pdia3 Pdk4 Pdlim1 Pdlim3 Pdlim4 Pdrg1 Pelo Penk Pfdn1 Pfkm Phb2 Pla2g4a Plac8 Plekhb2 Plk2 Plod2 Pnpla2 Polr2f
Postn Ppp2ca Ppp2cb Ppp3r1 Prph Psma1 Psma5 Psmb10 Psmb3 Psmb7 Psmb9 Psmc1 Psmc2 Psmd3 Psmd4 Psme1 Psme2 Psme4 Tep1 Rab4a Rad23b Ramp2 Rapgef5 Rbis Rbm3
Rbm8a Rbpms Resf1 Retsat Rex1bd Rheb Rhoa Rhoc Rnf10 Rnf114 Rnf7 Rock2 Rpl10 Rpl10a Rpl12 Rpl21 Rpl23 Rpl29 Rpl39 Rps10 Rps11 Rps15 Rps19 Rps20 Rps3a
Rps6 Rpsa Rraga RT1-Da RT1-DMb Rtn4 S100a16 S100a4 S100a9 Samd9 Samm50 Scn1b Sdhb Sec31a Serf2 Serping1 Sertad1 Sesn1 Sh3bgr Slc25a20 Slc25a3 Slc25a4 Slc35f5 Snrpb Snx3
Sod1 Sod2 Xdh Sparc Sparcl1 Spop Srm Srrm2 Srsf5 St3gal5 Stat1 Stat3 Stx7 Sub1 Swi5 Tcp1 Tcp11l2 Tgm2 Tle5 Tln1 Tmcc2 Tmed9 Tmem134 Tmem147 Tmem256
Tnfrsf12a Tnni3 Tpm1 Tpt1 Trim72 Tsc22d1 Tsc22d2 Tspan3 Tubb4b Txn1 Tyrobp Uba2 Ucp2 Ugdh Unc5a Upp1 Uqcc2 Uqcrc2 Usp28 Vcan Vim Wars1 Wdr12 Wdr83os Wsb2
Xirp1 Ybx3 Zfhx4 Zfp36l2

Down-regulated or lower (221):
C20h6orf136, LOC100125365, Capn15, Tarbp2, Prap1, Fam111a, Suclg1, Klf4, Chpt1, Hdac5, Rbm10, Atp5f1a, Ppp1cc, Gpx3, Rpl6, Mmp2, Glod5, Rab3a, Pmpca, Plxnb1, Lage3, Dapk1, Slc38a2, Trak1, Fbxw5,
Hhatl, Pabir1, Acadvl, Nexn, Hand1, Dnaaf9, Inhbe, Tpd52l1, Laptm4b, Acot13, Cox7b, Mfn2, Marchf6, Poglut3, Ddx6, Ankrd9, Pecr, Vdac3, Sirt5, Ppp1r3c, Nrbp2, Tmem222, Tmem41a, Ndufa10l1, Pgap6,
Efnb3, Cxxc5, Ntmt1, Mrpl18, Cep85, Selenop, Myadm, Rreb1, Rere, Ibsp, Zfp36, Ccdc141, Acadm, Ints13, Ccdc80, Adora3, Sdcbp, Rps17, Phldb1, Baat, Daam1, Aqp7, Dyrk2, Prdx2, Trak2,
Coq3, Hadhb, Rev3l, Stard7, Ankmy2, Schip1, Psma6, Scn4a, Cbx6, Miga2, Ywhah, Dennd2b, Man1c1, Pklr, Nudt4, Galnt2, Tsc22d4, Slain2, Aoc3, Ankrd10, Chchd3, Hrg, Use1, Zfp219, Ghdc,
Hadh, Fos, Ahdc1, Casq2, Ndrg4, Slco2b1, Mgat3, Apoa1, Mag, Mavs, Timm17a, Rhog, Kmt2b, Dusp2, Nptxr, Marcks, Vegfa, Faap24, Gja1, P4hb, Apln, Egln1, Mrps24, Mef2a, Ube2b,
Rd3l, Src, Cpt1b, Depp1, Txlnb, Pnrc1, Ccnt2, Bola3, Dmac1, Acads, Rrad, Pkdcc, Banf1, Cox8b, Plpp7, Fabp1, Myh9, Araf, Gfm1, Dnpep, Popdc2, Dlc1, Lix1l, Herpud1, Lrrc4b,
Rxrg, Rrp7a, Ndufb11, Tacr1, Smad5, Ybx1, Pacsin2, Nlgn2, Fblim1, Tmed2, Fhl2, Bmal1, Hspa5, Trim35, Zeb1, Med1, Mtus1, Dhrs7c, Dusp7, Ppargc1a, Arhgap21, Nme2, Ddit4l, Hrc, Atp5f1c,
Cavin2, Spink8, Chst10, Rnpep, Adprhl1, Psmd2, Mrps35, Mcrip2, Irf2bpl, Kti12, Uqcrh, Vdac2, Retreg1, Sert1, Gypc, Nedd4, Vps51, Kcna2, Tppp3, Eif2b4, Slc16a1, Acsl1, Pla2g5, Mmp15, Qki,
Acsl3, Pgam1, Prodh1, Fth1, Pts, Mrps5, Col4a5, Btg2, Alas1, Hmga2, Scn7a, Fabp2, Obscn, G0s2, Tmem82, Pcmtd2, Dsp, C1h19orf12, Sln, Igfbp5, Kcnt1
